Gene set: Podocytes Glomerular Endothelial Vesicles GSE129883 2
Species: Homo sapiens
Database: Enrichr library RNAseq Automatic GEO Signatures Human
Study: GSE129883
Set type: genes differentially expressed between conditions of a GEO RNA-seq study

Up-regulated or higher (250):
H3C3, ID3, SCAMP4, ALYREF, SRM, CALM3, PRR11, H2BC21, WDR74, RPLP1, TCF7L2, SHISA5, RPS26, SELENON, MT2A, COPZ1, H3C10, RALY, H2BC4, ZNF503, TMSB4X, NPIPB3, FGFRL1, BBS1, GRINA,
LY6E, NACC1, H3C15, TUBA1B, NDUFA1, ATP5MC2, RAB1B, SSR4, NFIC, BOLA2B, RNF126, RPL36A, AKIRIN2, PPEF2, PTGES2, TK1, PYCR2, SETD1B, DCLRE1B, PCBP1, PCNX3, SNRPC, MT-ND3, ZNF444, RPL24,
H3C14, H4C15, SREBF1, SRSF2, TLNRD1, H2AC17, KCTD1, ATP5MJ, RAB4B, RNF44, RPL34, MTLN, HHEX, H2BC13, HNRNPAB, NPC2, SLC33A2, SF3B5, H2AX, PRR12, SYVN1, RHBDF2, TUBA1C, NCOR2, MIF,
KDELR1, IGFBP4, PTBP1, COA6, CKS2, RPL27, RTL8C, ERF, RPL36, MICOS13, MRPL11, PRKACA, MT1X, MGAT5B, TTYH3, SUSD2, TMEM250, TMEM258, ATN1, H3-3B, RPS28, MT-CO3, NDUFB4, RPL13A, ZYX,
GSTP1, MBD6, RPL29, MBOAT7, NHP2, SYNGR2, RNPS1, ACTG1, CHCHD10, TGFB1, H2AC16, NDUFB10, SEC61B, TOMM7, ZBTB7A, DLGAP4, FBRS, SLC2A4RG, RPL28, MRPL4, DTYMK, RBPMS, PRRC2A, RPS13, TCF7,
LSR, TXN, SAPCD2, MT-ND6, UBB, DDT, H4C8, TCF3, PAK4, PHB2, PCLAF, H4C11, NDUFB1, RPLP0, SNRPF, COX6A1, SFN, COX8A, H2AC13, H2AC4, HMGN2, ATP5MF, SAMD1, TIMP2, SCAMP2,
H2BC15, ZFP36L2, AKT1S1, ENTREP3, PFN1, SERF2, ATP6V0C, HSPB1, H2BC10, MED27, ZFP36, PKMYT1, PCBP2, CUTA, AC243734.1, CCDC97, H3C11, RPLP2, FKBP1A, CFL1, RAB35, VWA1, MALL, RAB34, MIDN,
POM121C, HDGF, PSENEN, SEPTIN9, TAGLN2, PLD3, UBE2D2, RPS20, SMARCB1, TLE3, MT-ND1, PTMS, WDR83OS, RP11-162P23.2, ZNF703, ATXN7L3B, JOSD2, HSPE1, TUBB4B, PSMD4, CXCL1, POLD2, PLCG2, TUBB3, CHCHD2,
RPL8, TAF15, RPS18, UBE2I, RAVER1, H2BC18, COX6B1, MTND1P23, FAU, PKDCC, POLR2F, PPDPF, H2AC6, RHOC, HCFC1R1, COXFA4, H2AC12, RPS21, RPL38, CHERP, TUBB, HCFC1, UBQLN2, HMGA1, TRMT112,
CST3, SLX1A, H2AC20, RBM12, ATF5, G6PC3, ACTB, ACTMAP, H2BC5, MT-ATP8, FBRSL1, MAPK3, COX5A, MRPS16, PITX1, KXD1, ALDOA, CISD3, PAM16, ARHGDIA, HNRNPC, LST1, ATP5ME, ZNF865, CIB1

Down-regulated or lower (250):
ABCC2, ABL2, AC010970.2, AC090094.1, AC096949.1, ACOX1, ADAM9, AFF4, AKAP12, AKAP13, AKAP9, AKR1B1, AKR1B15, AKR1C1, AKR1C2, AKR1C3, AL031664.1, ALCAM, ANAPC16, ANKRD50, ANKZF1, ANO6, APP, ARHGAP18, ARHGAP32,
ARHGAP35, ARHGAP5, ATP11B, ATP2B1, ATP7A, ATRX, BAZ2B, BIRC6, BIVM-ERCC5, BOD1L1, BX004987.1, BZW1P2, CALCOCO2, CALU, CAPN2, CARS1, CBS, CCDC82, CCPG1, CEMIP2, CENPF, CEP290, CHD6, CLIP1, CLMN,
CLNS1A, CNNM1, CNTN1, COL12A1, COL4A5, COPB2, CPS1, CREBRF, CTD-2207O23.12, CYTH2, CYTH3, DHX16, DHX40, DNAJC3, DNM1P47, DSP, DST, DUSP1, DYNC1H1, DYNC2H1, EEA1, EFL1, EGFR, EID3, EIF3A,
EIF4G3, ELP1, EPAS1, ERLEC1, FAM107B, FAM234B, FAM3C2P, FAXDC2, FRMD3, FXR1, FYRD1, G3BP2, GCC1, GCSHP5, GKAP1, GLP2R, GLS, GLUL, GNL3L, GOLGA4, GOLGA5, GOLGB1, GOLM1, GRPEL2, GTF2I,
HEATR5A, HECTD1, HERC1, HERC2P2, HIF1A, HNRNPH2, HSPH1, IDH1, IGBP1, IGSF3, ILRUN, INPP5B, IQGAP2, ITGA2, ITGAV, ITGB1P1, KDM7A, KIF21B, KMT2C, KTN1, LAMB1, LARS1, LOC102724594, LRP6, LRRK2,
LYST, MACF1, MAOA, MAP3K2, MARS1, MBNL2, MBTPS1, ME1, MIA2, MIER1, MKLN1, MTRNR2L1, MTRNR2L10, MTRNR2L12, MTRNR2L6, MTRNR2L8, MYO5C, MYO9A, MYOF, NAA25, NARS1, NBEAL1, NBPF20, NEO1, NFAT5,
NFKBIA, NOB1, NPIPB4, NR1D2, NRDC, NRP2, NTN4, OSGIN2, PATJ, PDGFA, PDGFD, PELI2, PHGDH, PLCE1, POLR2B, PPFIBP1, PPL, PPP6R3, PRTG, PSAT1, PSMC2, PTPRK, PWP2, RB1CC1, RBM34,
RFK, RGL2, RMP64, RNF145, ROCK2, RP11-305M3.2, RP11-574F21.3, RPL11, RPS15A, RPS3A, RSF1, SARAF, SAT1, SETD2, SHOC2, SIAE, SKIL, SLC27A2, SLC2A13, SLC38A2, SLC44A1, SLTM, SLU7, SMARCA1, SMC3,
SMC5, SMOC1, SNX14, SNX25, SOAT1, SPIRE1, STOM, SYNE1, SYNE2, TACC1, TANC2, TAX1BP1, TBC1D15, TBC1D3L, TBC1D9, TBK1, TCP11L2, TFPI, THSD7A, TIPARP, TMEM184C, TMEM215, TMEM59, TMX3, TNFSF15,
TPR, TRIM16L, TXNRD1, UBE2H, UBR5, UGGT1, UIMC1, USO1, USP25, USP34, USP9X, UTP14C, UTRN, VMP1, VPS13C, VPS26C, VPS54, WASHC4, WDR72, ZBTB11, ZBTB38, ZC3H11A, ZFC3H1, ZFP91-CNTF, ZNF711
